24hr 2,4-dinitrophenol
Rattus norvegicus, Enrichr library TG GATES 2020

Set type: genes differentially expressed in rat or human cells and tissues after a compound
Resource: https://toxico.nibiohn.go.jp/english/

Genes (148):
- Abhd2 (abhydrolase domain containing 2, acylglycerol lipase)
- Ablim3 (actin binding LIM protein family, member 3)
- Adgrv1 (adhesion G protein-coupled receptor V1)
- Adh7 (alcohol dehydrogenase 7 (class IV), mu or sigma polypeptide)
- Alg8 (ALG8, alpha-1,3-glucosyltransferase)
- Aox1 (aldehyde oxidase 1)
- Por (cytochrome p450 oxidoreductase)
- Arhgap11a (Rho GTPase activating protein 11A)
- Aspm (assembly factor for spindle microtubules)
- Aurka (aurora kinase A)
- Aurkb (aurora kinase B)
- Bub1 (BUB1 mitotic checkpoint serine/threonine kinase)
- Bub1b (BUB1 mitotic checkpoint serine/threonine kinase B)
- C2cd2l (C2CD2-like)
- C2h4orf33 (similar to human chromosome 4 open reading frame 33)
- C2h4orf46 (similar to human chromosome 4 open reading frame 46)
- C8h11orf71 (similar to human chromosome 11 open reading frame 71)
- Cbr4 (carbonyl reductase 4)
- Ccna2 (cyclin A2)
- Ccnb1 (cyclin B1)
- Ccnb2 (cyclin B2)
- Ccnd1 (cyclin D1)
- Cdc20 (cell division cycle 20)
- Cdca2 (cell division cycle associated 2)
- Cdca3 (cell division cycle associated 3)
- Cdca8 (cell division cycle associated 8)
- Cdkn2c (cyclin-dependent kinase inhibitor 2C)
- Cdkn3 (cyclin-dependent kinase inhibitor 3)
- Cela1 (chymotrypsin like elastase 1)
- Cenpf (centromere protein F)
- Cenpn (centromere protein N)
- Cenpw (centromere protein W)
- Cks2 (CDC28 protein kinase regulatory subunit 2)
- Clic2 (CLIC family member 2)
- Coq10b (coenzyme Q10B)
- Crybg2 (crystallin beta-gamma domain containing 2)
- Cryl1 (crystallin, lambda 1)
- Cstpp1 (centriolar satellite-associated tubulin polyglutamylase complex regulator 1)
- Cyp17a1 (cytochrome P450, family 17, subfamily a, polypeptide 1)
- Dctpp1 (dCTP pyrophosphatase 1)
- Depdc1 (DEP domain containing 1)
- Dlgap5 (DLG associated protein 5)
- Dtx4 (deltex E3 ubiquitin ligase 4)
- Ect2 (epithelial cell transforming 2)
- Eed (embryonic ectoderm development)
- Ehhadh (enoyl-CoA hydratase and 3-hydroxyacyl CoA dehydrogenase)
- Elovl2 (ELOVL fatty acid elongase 2)
- Ezh2 (enhancer of zeste 2 polycomb repressive complex 2 subunit)
- Fabp5 (fatty acid binding protein 5)
- Fam32a (family with sequence similarity 32, member A)
- Gatb (glutamyl-tRNA amidotransferase subunit B)
- Gbgt1 (globoside alpha-1,3-N-acetylgalactosaminyltransferase 1 (FORS blood group))
- GM4961
- Gna14 (G protein subunit alpha 14)
- Got1 (glutamic-oxaloacetic transaminase 1)
- H2ax (H2A.X variant histone)
- Hint3 (histidine triad nucleotide binding protein 3)
- Hmmr (hyaluronan-mediated motility receptor)
- Hsd3b7 (hydroxy-delta-5-steroid dehydrogenase, 3 beta- and steroid delta-isomerase 7)
- Hyou1 (hypoxia up-regulated 1)
- Igfbp2 (insulin-like growth factor binding protein 2)
- Iqgap3 (IQ motif containing GTPase activating protein 3)
- Itgb3bp (integrin subunit beta 3 binding protein)
- Kif11 (kinesin family member 11)
- Kif18b (kinesin family member 18B)
- Kif20a (kinesin family member 20A)
- Kif20b (kinesin family member 20B)
- Kif22 (kinesin family member 22)
- Kif23 (kinesin family member 23)
- Kifc1 (kinesin family member C1)
- Knstrn (kinetochore-localized astrin/SPAG5 binding protein)
- Lcn2 (lipocalin 2)
- Cdk1 (cyclin-dependent kinase 1)
- Lias (lipoic acid synthetase)
- LOC102547242 (uncharacterized LOC102547242)
- Lum (lumican)
- Lyplal1 (lysophospholipase-like 1)
- Mad2l1 (mitotic arrest deficient 2 like 1)
- Melk (maternal embryonic leucine zipper kinase)
- Mki67 (marker of proliferation Ki-67)
- Mlh1 (mutL homolog 1)
- Mmachc (metabolism of cobalamin associated C)
- Mmd2 (monocyte to macrophage differentiation-associated 2)
- Mnd1 (meiotic nuclear divisions 1)
- Mpeg1 (macrophage expressed 1)
- Mpped1 (metallophosphoesterase domain containing 1)
- Mrpl50 (mitochondrial ribosomal protein L50)
- Mthfr (methylenetetrahydrofolate reductase)
- Myo18a (myosin XVIIIa)
- Mzt1 (mitotic spindle organizing protein 1)
- Ncapd2 (non-SMC condensin I complex, subunit D2)
- Ncaph (non-SMC condensin I complex, subunit H)
- Nudcd2 (NudC domain containing 2)
- Nuf2 (NUF2 component of NDC80 kinetochore complex)
- Nusap1 (nucleolar and spindle associated protein 1)
- Parpbp (PARP1 binding protein)
- Pbk (PDZ binding kinase)
- Pclaf (PCNA clamp associated factor)
- Pcp4l1 (Purkinje cell protein 4-like 1)
- Pla2g2a (phospholipase A2 group IIA)
- Plcxd2 (phosphatidylinositol-specific phospholipase C, X domain containing 2)
- Plekhb1 (pleckstrin homology domain containing B1)
- Plk1 (polo-like kinase 1)
- Plk4 (polo-like kinase 4)
- Prc1 (protein regulator of cytokinesis 1)
- Prnp (prion protein)
- Pts (6-pyruvoyl-tetrahydropterin synthase)
- Pttg1 (PTTG1 regulator of sister chromatid separation, securin)
- Racgap1 (Rac GTPase-activating protein 1)
- Rbl1 (RB transcriptional corepressor like 1)
- Rfc4 (replication factor C subunit 4)
- Rhpn2 (rhophilin, Rho GTPase binding protein 2)
- Rrm1 (ribonucleotide reductase catalytic subunit M1)
- S100a9 (S100 calcium binding protein A9)
- Sack1d (scaffolding CK1 anchoring protein D)
- Sephs2 (selenophosphate synthetase 2)
- Sgk1 (serum/glucocorticoid regulated kinase 1)
- Sgk3 (serum/glucocorticoid regulated kinase family, member 3)
- Shcbp1 (SHC binding and spindle associated 1)
- Slc13a3 (solute carrier family 13 member 3)
- Slc16a10 (solute carrier family 16 member 10)
- Slc25a12 (solute carrier family 25 member 12)
- Slc25a45 (solute carrier family 25, member 45)
- Smc2 (structural maintenance of chromosomes 2)
- Smc4 (structural maintenance of chromosomes 4)
- Smoc1 (SPARC related modular calcium binding 1)
- Spa17 (sperm autoantigenic protein 17)
- Spag5 (sperm associated antigen 5)
- Spc24 (SPC24 component of NDC80 kinetochore complex)
- Spc25 (SPC25 component of NDC80 kinetochore complex)
- Stn1 (STN1 subunit of CST complex)
- Tacc3 (transforming, acidic coiled-coil containing protein 3)
- Taf11l1 (TATA-box binding protein associated factor 11 like 1)
- Taf13 (TATA-box binding protein associated factor 13)
- Tcf19 (transcription factor 19)
- Tfpi (tissue factor pathway inhibitor)
- Thnsl1 (threonine synthase-like 1)
- Tmem150c (transmembrane protein 150C)
- Top2a (DNA topoisomerase II alpha)
- Trim59 (tripartite motif-containing 59)
- Trmt61a (tRNA methyltransferase 61A)
- Ttk (Ttk protein kinase)
- Tubb6 (tubulin, beta 6 class V)
- Ube2c (ubiquitin-conjugating enzyme E2C)
- Ube2t (ubiquitin-conjugating enzyme E2T)
- Uros (uroporphyrinogen III synthase)
- Zmat1 (zinc finger, matrin-type 1)
- Zwilch (zwilch kinetochore protein)
